Gene list: Cytarabine_HepG2/C3A
Species: Homo sapiens
Database: Harmonizome dataset Tahoe Therapeutics Tahoe 100M Perturbation Atlas
Description: Cytarabine perturbation in HepG2/C3A cell line (Tahoe Therapeutics)
Set type: drug perturbation
Association: gene-drug perturbation associations by differential expression of gene following drug perturbation
Measurement: gene expression by RNA-seq

Increased expression (100):
FNDC3B, ROBO1, DCBLD2, LRMDA, MDM2, LRRTM4, SLC38A2, EEF2, SPTBN1, MAP4K3, EPS8, PTBP3, ZFP36L1, ID2, NEDD4L, CCL20, UBA6, DTNA, RNF19A, CDK19, AHR, BHLHE40, FAT1, SOX5, FHIP1A,
BIRC3, MAML2, FMNL2, KRT8, GMDS, IGF2BP2, MAN1A1, ZNF292, ACTR3, KIF1B, PLIN2, SLC11A2, SLC41A2, SAMD4A, DDIT4, ARHGAP12, SMAD4, ABCA1, POTEF, SBF2, APOA2, RTN4, KIAA1217, LCOR, PTCHD4,
ATP13A3, ARHGAP9, PUM1, PTBP2, TNFAIP3, FOXO1, THOC2, DST, STAM, GRK3, NFAT5, PHYHIPL, NFATC2, ISG15, PRELID2, RNF149, RPL3, KDM7A, VCL, B4GALT5, RB1CC1, AUH, YAP1, PUM2, LRRC1,
FNIP1, KDM6A, HELZ, METTL15, PHLDA1, SERPINA1, MYO1B, SREK1, USP3, SORBS1, CHKA, NCKAP1, FRK, CRLS1, ARL5B, DIAPH3, LPGAT1, GOLGA4, ADGRG6, PFN1, ZC3H11A, PRKAR1A, CLIC4, ATAD2, HMGA1

Decreased expression (100):
AKAP12, HSP90B1, PLCB1, ERRFI1, TPT1, HSPA5, GPC6, RPLP1, LOC112694756, RERE, GAPDH, RPS24, C3, SCD, RBM39, RPLP0, SMAD3, CP, RRBP1, UGDH, KDM3A, TRIO, GPC3, NKD1, RPS6,
PEG3, TNFSF14, EIF3A, FTL, CANX, RPS19, EHBP1, ACSL4, DNAH17, GNB1, SMURF2, RPL38, ZMYND8, STAU1, PNRC1, EIF4G3, PTTG1IP, CTNNA1, BMPR2, FARP1, DLC1, RPL37A, PDLIM5, HDLBP, FOXP1,
NINL, IGFBP1, ANKRD1, AGAP1, FUS, OSBPL10, PERP, RPL37, RPS8, RPS27A, IGF1R, ABTB3, ARHGAP5, GK, SQSTM1, SOD2, ZFHX3, LCN2, INSR, TBC1D22A, PLOD2, SLC7A1, PABPC1, EGR1, MT2A,
GCLC, A2M, RAI14, NPAS2, FAM107B, HM13, IER3, TFRC, TRIM26, IRF2BP2, AFF1, STAT1, GFPT1, NCOA1, RPL13A, CTSB, TXNRD1, TULP4, EPAS1, EIF4G2, DDX5, SKI, RPL34, RPL35A, VDAC1
